# Niclosamide (olamine)_hTERT-HPNE

Organism: Homo sapiens
Source: Harmonizome dataset Tahoe Therapeutics Tahoe 100M Perturbation Atlas
Set type: drug perturbation
Association: gene-drug perturbation associations by differential expression of gene following drug perturbation
Measurement: gene expression by RNA-seq

Niclosamide (olamine) perturbation in hTERT-HPNE cell line (Tahoe Therapeutics)

Increased expression (100):
- FN1 (fibronectin 1)
- HSPA5 (heat shock protein family A (Hsp70) member 5)
- SOD2 (superoxide dismutase 2)
- KCNMA1 (potassium calcium-activated channel subfamily M alpha 1)
- TRIO (trio Rho guanine nucleotide exchange factor)
- HSP90B1 (heat shock protein 90 beta family member 1)
- CXCL8 (C-X-C motif chemokine ligand 8)
- FAM13A (family with sequence similarity 13 member A)
- SPAG9 (sperm associated antigen 9)
- GOLGA4 (golgin A4)
- EEF2 (eukaryotic translation elongation factor 2)
- CALU (calumenin)
- JARID2 (jumonji and AT-rich interaction domain containing 2)
- MMP1 (matrix metallopeptidase 1)
- MYH9 (myosin heavy chain 9)
- ERO1A (endoplasmic reticulum oxidoreductase 1 alpha)
- MMP12 (matrix metallopeptidase 12)
- NAMPT (nicotinamide phosphoribosyltransferase)
- RBPJ (recombination signal binding protein for immunoglobulin kappa J region)
- NDRG1 (N-myc downstream regulated 1)
- PLOD2 (procollagen-lysine,2-oxoglutarate 5-dioxygenase 2)
- ELL2 (elongation factor for RNA polymerase II 2)
- DST (dystonin)
- FMNL2 (formin like 2)
- GBE1 (1,4-alpha-glucan branching enzyme 1)
- CANX (calnexin)
- HIVEP2 (HIVEP zinc finger 2)
- NAV2 (neuron navigator 2)
- ITGB1 (integrin subunit beta 1)
- ABCA1 (ATP binding cassette subfamily A member 1)
- HSP90AB1 (heat shock protein 90 alpha family class B member 1)
- VIM (vimentin)
- ADM (adrenomedullin)
- IER3 (immediate early response 3)
- RTN4 (reticulon 4)
- BHLHE40 (basic helix-loop-helix family member e40)
- ANXA5 (annexin A5)
- OGA (O-GlcNAcase)
- ASAP1 (ArfGAP with SH3 domain, ankyrin repeat and PH domain 1)
- ABI3BP (ABI family member 3 binding protein)
- KTN1 (kinectin 1)
- FNDC3B (fibronectin type III domain containing 3B)
- MAP4K5 (mitogen-activated protein kinase kinase kinase kinase 5)
- REV3L (REV3 like, DNA directed polymerase zeta catalytic subunit)
- ZNF292 (zinc finger protein 292)
- HSP90AA1 (heat shock protein 90 alpha family class A member 1)
- PPP1R15A (protein phosphatase 1 regulatory subunit 15A)
- LDHA (lactate dehydrogenase A)
- TGFBI (transforming growth factor beta induced)
- GARS1 (glycyl-tRNA synthetase 1)
- PGK1 (phosphoglycerate kinase 1)
- RND3 (Rho family GTPase 3)
- HIPK2 (homeodomain interacting protein kinase 2)
- KDM3A (lysine demethylase 3A)
- FNIP1 (folliculin interacting protein 1)
- SLC2A3 (solute carrier family 2 member 3)
- ALCAM (activated leukocyte cell adhesion molecule)
- DSCAM (DS cell adhesion molecule)
- P4HB (prolyl 4-hydroxylase subunit beta)
- NEDD4L (NEDD4 like E3 ubiquitin protein ligase)
- SUCO (SUN domain containing ossification factor)
- NAP1L1 (nucleosome assembly protein 1 like 1)
- SPTBN1 (spectrin beta, non-erythrocytic 1)
- ETS1 (ETS proto-oncogene 1, transcription factor)
- HNRNPA2B1 (heterogeneous nuclear ribonucleoprotein A2/B1)
- CENPF (centromere protein F)
- ITPR1 (inositol 1,4,5-trisphosphate receptor type 1)
- HELZ (helicase with zinc finger)
- CALR (calreticulin)
- HILPDA (hypoxia inducible lipid droplet associated)
- RNF145 (ring finger protein 145)
- HDLBP (high density lipoprotein binding protein)
- NFKBIA (NFKB inhibitor alpha)
- ESYT2 (extended synaptotagmin 2)
- PTK2 (protein tyrosine kinase 2)
- BNIP3L (BCL2 interacting protein 3 like)
- XPO1 (exportin 1)
- GPHN (gephyrin)
- P4HA1 (prolyl 4-hydroxylase subunit alpha 1)
- NFKB1 (nuclear factor kappa B subunit 1)
- TNPO1 (transportin 1)
- WSB1 (WD repeat and SOCS box containing 1)
- FTH1 (ferritin heavy chain 1)
- KDM2A (lysine demethylase 2A)
- PDIA3 (protein disulfide isomerase family A member 3)
- COL6A2 (collagen type VI alpha 2 chain)
- FLNA (filamin A)
- EEF1A1 (eukaryotic translation elongation factor 1 alpha 1)
- UBA6 (ubiquitin like modifier activating enzyme 6)
- SQSTM1 (sequestosome 1)
- NUP58 (nucleoporin 58)
- ENO1 (enolase 1)
- RAB1A (RAB1A, member RAS oncogene family)
- AHNAK (AHNAK nucleoprotein)
- APP (amyloid beta precursor protein)
- RBMS3 (RNA binding motif single stranded interacting protein 3)
- TTC3 (tetratricopeptide repeat domain 3)
- GREM1 (gremlin 1, DAN family BMP antagonist)
- AMPD3 (adenosine monophosphate deaminase 3)
- AFF3 (ALF transcription elongation factor 3)

Decreased expression (100):
- GAPDH (glyceraldehyde-3-phosphate dehydrogenase)
- HMGA2 (high mobility group AT-hook 2)
- ADGRB3 (adhesion G protein-coupled receptor B3)
- ADAMTS6 (ADAM metallopeptidase with thrombospondin type 1 motif 6)
- AKAP12 (A-kinase anchoring protein 12)
- COL5A3 (collagen type V alpha 3 chain)
- PDE3A (phosphodiesterase 3A)
- EXT1 (exostosin glycosyltransferase 1)
- VCL (vinculin)
- SASH1 (SAM and SH3 domain containing 1)
- PITPNC1 (phosphatidylinositol transfer protein cytoplasmic 1)
- SGIP1 (SH3GL interacting endocytic adaptor 1)
- TMSB10 (thymosin beta 10)
- EGFR (epidermal growth factor receptor)
- RFX8 (regulatory factor X8)
- NALF1 (NALCN channel auxiliary factor 1)
- VMP1 (vacuole membrane protein 1)
- FRMD4A (FERM domain containing 4A)
- ZSWIM6 (zinc finger SWIM-type containing 6)
- MAP4K4 (mitogen-activated protein kinase kinase kinase kinase 4)
- STARD13 (StAR related lipid transfer domain containing 13)
- SLIT2 (slit guidance ligand 2)
- STC1 (stanniocalcin 1)
- WNT2B (Wnt family member 2B)
- GLIS3 (GLIS family zinc finger 3)
- SLC4A7 (solute carrier family 4 member 7)
- DIAPH2 (diaphanous related formin 2)
- ARHGAP24 (Rho GTPase activating protein 24)
- HERC4 (HECT and RLD domain containing E3 ubiquitin protein ligase 4)
- PHLDA1 (pleckstrin homology like domain family A member 1)
- WNT5A (Wnt family member 5A)
- ADAMTS12 (ADAM metallopeptidase with thrombospondin type 1 motif 12)
- CCDC102B (coiled-coil domain containing 102B)
- EMP1 (epithelial membrane protein 1)
- SPRY4 (sprouty RTK signaling antagonist 4)
- TIMP1 (TIMP metallopeptidase inhibitor 1)
- RAI14 (retinoic acid induced 14)
- CYTH3 (cytohesin 3)
- MAML3 (mastermind like transcriptional coactivator 3)
- RSU1 (Ras suppressor protein 1)
- CLMP (CXADR like cell adhesion molecule)
- STXBP5 (syntaxin binding protein 5)
- OXR1 (oxidation resistance 1)
- ARHGAP31 (Rho GTPase activating protein 31)
- EGR1 (early growth response 1)
- PRRX1 (paired related homeobox 1)
- SPRED1 (sprouty related EVH1 domain containing 1)
- KIAA1549L (KIAA1549 like)
- LGALS1 (galectin 1)
- ARID3B (AT-rich interaction domain 3B)
- NAV1 (neuron navigator 1)
- CALD1 (caldesmon 1)
- PHC2 (polyhomeotic homolog 2)
- NABP1 (nucleic acid binding protein 1)
- PDLIM5 (PDZ and LIM domain 5)
- OSMR (oncostatin M receptor)
- NOTCH3 (notch receptor 3)
- SPRED2 (sprouty related EVH1 domain containing 2)
- SIK2 (salt inducible kinase 2)
- TSHZ3 (teashirt zinc finger homeobox 3)
- PRSS23 (serine protease 23)
- PDGFRB (platelet derived growth factor receptor beta)
- ZEB1 (zinc finger E-box binding homeobox 1)
- CPA6 (carboxypeptidase A6)
- FTL (ferritin light chain)
- ARHGAP22 (Rho GTPase activating protein 22)
- DGKH (diacylglycerol kinase eta)
- PDE8A (phosphodiesterase 8A)
- CCL5 (C-C motif chemokine ligand 5)
- MYO10 (myosin X)
- TFPI (tissue factor pathway inhibitor)
- BCAS3 (BCAS3 microtubule associated cell migration factor)
- PCBP3 (poly(rC) binding protein 3)
- BPTF (bromodomain PHD finger transcription factor)
- RPL19 (ribosomal protein L19)
- PTPRG (protein tyrosine phosphatase receptor type G)
- SERF2 (small EDRK-rich factor 2)
- RPLP1 (ribosomal protein lateral stalk subunit P1)
- AHRR (aryl hydrocarbon receptor repressor)
- WWTR1 (WW domain containing transcription regulator 1)
- PALLD (palladin, cytoskeletal associated protein)
- RNF152 (ring finger protein 152)
- MTAP (methylthioadenosine phosphorylase)
- COL27A1 (collagen type XXVII alpha 1 chain)
- PRKACB (protein kinase cAMP-activated catalytic subunit beta)
- MCL1 (MCL1 apoptosis regulator, BCL2 family member)
- UBE2E3 (ubiquitin conjugating enzyme E2 E3)
- HIVEP3 (HIVEP zinc finger 3)
- IQCJ-SCHIP1 (IQCJ-SCHIP1 readthrough)
- RAB31 (RAB31, member RAS oncogene family)
- SSBP3 (single stranded DNA binding protein 3)
- ITPR2 (inositol 1,4,5-trisphosphate receptor type 2)
- MYADM (myeloid associated differentiation marker)
- EHBP1 (EH domain binding protein 1)
- MICAL2 (microtubule associated monooxygenase, calponin and LIM domain containing 2)
- ACLY (ATP citrate lyase)
- PTPRK (protein tyrosine phosphatase receptor type K)
- EVA1C (eva-1 homolog C)
- BBS9 (Bardet-Biedl syndrome 9)
- RPLP2 (ribosomal protein lateral stalk subunit P2)
